Organism: Homo sapiens
Source: Enrichr library LINCS L1000 Chem Pert Consensus Sigs
Set type: genes differentially expressed after treatment with a drug or compound
Resource: https://maayanlab.cloud/sigcom-lincs/#/Download

Up-regulated or higher (246):
FCGBP, SCD, FAIM, GMPR, KRT15, PICALM, CYBA, HSD17B11, PTPRO, PRKAR2B, MX2, FABP1, HMGN3, CADM1, TAL1, GJB1, LGALS2, DNAJA3, LMO2, FGFR2, GM2A, CDHR1, IRF7, ACSF2, CEACAM5,
PPT1, HLA-DOB, PIK3C2B, TGM2, RPS4Y1, HEY1, MAOA, EIF1AY, RGS5, PAPSS2, COL1A2, CDH2, IFI27, BHLHE40, SCML1, LGALS3BP, FOLR1, AZGP1, DPEP1, CTSH, GLB1L2, TOMM34, HSPA4, PTDSS1, CAPN3,
BAMBI, MSN, SFTPC, SCPEP1, TBC1D8, MMP9, ATP6V1A, DUSP6, PLAAT4, RAPGEF5, PLK1, SPR, FYN, TSPAN3, KDM5D, CHN2, PODXL, SAMSN1, MAP4K4, HLA-DRA, IFI44, IGF2BP3, APOM, AHCY, SLC7A7,
APOH, GOLGA8A, C7, C2, TFF3, IFI30, SPINK1, PCDH9, HMGB3, ACOT7, DNAJB6, PHIP, LAMP5, FTH1, QPRT, MAT2A, SLC22A8, CEP70, CA2, JAG2, HOXB7, TRIM44, CES1, FZD5, ITPRID2,
APOL1, SELP, CRYM, MX1, RDX, CCL19, MYH11, CTNNB1, RBM34, TOX3, ITGAE, LRP2, CXCL14, TNFSF10, EIF5B, MEF2C, TMEM41B, TBX2, ASRGL1, PPP1R16B, KIF14, SRPK1, IFI6, PRAME, ACSM3,
PBLD, GOLM1, XPNPEP2, AFF1, EBP, NT5E, UGT2B28, TRPM4, C3, MMP7, SERPINE2, UGDH, MXI1, GLDC, NEFH, NMI, SULT1C2, SFRP4, TRIM2, JAM3, FXYD2, TMX4, IFI35, PWP1, ALDH1A2,
ENPP2, BST2, IFIT3, IFIT1, DPYD, LY6E, RNASE6, TSPAN8, CSRP1, TPBG, HMGA1, OAS3, GALNT6, TOMM20, IL17RB, HERC5, GRB10, TMSB15A, OAS1, ADGRF5, RFX5, STOM, GPX2, CD40, ABCC4,
RCN1, SPP1, SCGB2A2, TARBP1, MMP12, GADD45B, DBI, PADI2, SLC7A8, NUPR1, PMEPA1, ENTPD6, SATB2, LAP3, GRB7, IFI44L, MVP, ADIRF, A1CF, SRGN, PIR, SFTPA2, TSPYL5, HNMT, PCK2,
PLAAT3, TF, A2M, ITGB5, HOXB6, HMGCS1, BEX4, CX3CR1, ID4, SQLE, SCGB1D2, SPEN, OAS2, CST1, CD320, NUDT4, ISG15, AQP1, CDC25B, CD200, STEAP1, FADS1, LAPTM4B, SGK1, SELENOW,
DYNLRB1, NAV2, VAV3, DIO1, CYP27B1, HMGA2, DHCR24, LAMP3, LRP4, MFAP3L, BEX3, MET, TFPI, CCNF, CAST, HMGCS2, SERPINA1, PRODH, BEX1, NDRG1, ZDHHC11

Down-regulated or lower (247):
ODAM, TGFBI, PSCA, ZNF468, GZMH, SHMT2, TCN1, TRPS1, CHAC1, UBE3C, CRCT1, TENT5A, IGLL1, TMEM100, AP1S1, GPM6B, ABLIM1, RFTN1, VASH2, KRAS, CXCL1, FBN2, SNX7, CSF3R, PHACTR2,
RBP1, MUC5AC, FCGR3B, PTGES, FBLN5, S100A12, SACS, IFITM3, NKG7, NHERF1, ZNF331, KLF6, ORC1, ZNF395, YME1L1, CCND2, STUB1, MARCO, ZMIZ1, ANXA10, HOPX, FRY, KHDRBS3, STC1, RBPMS,
S100A11, WFDC1, PRDX2, NAT1, SOCS6, CREB1, MYBL1, CXCL3, MRPS2, PRTN3, ARMCX1, GPX7, ZHX2, TMEM45A, CEACAM8, KCTD3, ZNF107, MICU2, CYTL1, CXCL5, PYCARD, NCOA1, PLAAT1, PTP4A1, YWHAH,
POLR1D, PIK3R1, CST6, KAZN, CLGN, PTX3, PLAC8, S100A8, CLDN7, GMDS, ASNS, TFF1, PJA1, PEG10, S100A14, ADAMTS5, NXN, MFAP4, ATP6V1D, TLR2, CLIC3, SLC6A14, ASS1, OLFML2A, NMU,
TACSTD2, DCLK1, CRABP2, EPHA3, SAMD4A, SLC38A1, RHOB, SHB, ACKR3, MMP3, OPN3, LITAF, STK38L, GABRP, NREP, REG1A, IGHMBP2, SAXO6, LIMA1, CLDN1, DEFA4, LCN2, CLCA4, DLG5, RABAC1,
EIF2AK3, AK1, IMPA2, SLC25A6, TBC1D9B, MAP7, COL4A5, DLST, GALNT14, AZU1, TGIF1, CST7, MMP10, CXCL6, PLK2, MCOLN1, SPRR3, PERP, SRPX, TNFRSF10B, LTF, SERPINB7, METRN, LYZ, MPO,
NAA15, ALOX5AP, ALDH1A3, PPL, ANGPTL2, MED21, SERPINB3, MSMB, CXCL12, RASGRP1, XPNPEP1, E2F8, NR1D2, IDH3A, GPRC5A, SCYL3, PSD3, PDLIM2, CLTB, MYO5C, ANXA3, MBP, TFF2, PLAU, CITED2,
RAB11A, BCAT1, CD37, TUBA3D, ZNF804A, CENPE, GULP1, AURKB, ABL1, TRIM16, SLPI, RPA2, MUC4, TBC1D31, RAD23B, JUN, ADGRL2, DNM1L, TWIST1, CD55, ARMCX3, PLEKHM1, SRPX2, DSE, ITIH5,
PRSS1, PXDN, SLC39A14, BAX, SERPINB9, DUOX2, ZDHHC13, TMEM47, ZMYM2, CFD, DUSP1, TSPOAP1, CPB1, S100A7, ELANE, TAF15, F3, EFNB2, CTBP2, LMO4, ACYP1, CTH, S100A9, OLFM4, FHL1,
MEX3D, CYP1A1, TGFB2, GOLT1B, DCPH1, C1RL, DCN, PTGFR, GALNT3, OSR2, CD82, TAF7, CDK2AP1, KLF9, CLU, PMM2, PRF1, RAB11FIP1, CDS1, GCG, MAL, TRH

Set: Cinacalcet
